LJP006 LNCAP 24H-AZD-7762-3.33
Homo sapiens, Enrichr library LINCS L1000 Chem Pert

Set type: genes differentially expressed after treatment with a drug or compound
Resource: https://clue.io/

Up-regulated or higher (98):
TUBB2A F11R SLC2A3 CD58 CD163 GJA1 SKAP2 ADGRL2 BCHE SPARC GPM6B ANXA10 TBXA2R CRABP2 SWAP70 CELF2 TERT MAFF FZD7 ECM1 ACTG2 FILIP1L PTGS1 ZMAT3 ATMIN
NPIPB3 RAB27A TENT5A RAB38 LGMN IRS2 PPL CDC50B GNAI1 RNASE1 HLA-DQB1 AKAP12 TPST2 SH3BGRL SESN1 TIGAR TPP1 SLC4A4 CLEC2B CD9 PTN MAOA BTG2 IER5 CDH3
RBPMS ENSA HPGD MAN1C1 SAT1 GABARAPL1 GYPC TRIM22 CDKN1A H2BC5 FCGBP CCNG1 GREM1 MMP1 TUBB6 SLC1A1 KIZ CDH1 FKBP1B IFI27 RABGAP1L PTGS2 RPS6KA2 SYK FGL2
SERPINF1 PTPRK ASAH1 PTEN IGFBP2 DDB2 SCPEP1 ACOX2 PEG10 CLCA4 YBX3 IER3 GADD45A MTSS1 SGK1 EMP1 SCD5 TOX MIR22HG STOM PRKCQ OPHN1 MKNK1

Down-regulated or lower (65):
AKR1C1, AKR1C2, AKR1C3, ALCAM, ATAD2, BACE2, BGN, BIRC5, BMI1, CCNA2, CCND1, CD24, CDC6, CDCA4, CENPA, CENPU, CLGN, CXCL11, CXCL5, CYBA, DCK, DTL, EFEMP1, EXO1, EZH2,
GATA2, GEM, GPATCH8, H2AZ2, HBB, HMGB1, HOXC6, ITGBL1, KIF23, LAMP5, LAPTM4B, LOC100499177, MAD2L1, MCM10, MCM7, MELK, MET, MTERF3, NCAPG, NEMP1, NFIB, NREP, PBK, PENK, PLK1,
POLE2, PTGES, PTMA, SMC4, SNAP25, SOX9, SPC25, STC2, STMN1, SUV39H1, TACC3, TMPO, TSPAN13, UBE2C, ZBTB18
